Set: Genes Down-Regulated In NLS144 Changed Genes In Cerebellum Of S25 HD Mice GSE3248
Species: Mus musculus
Database: Enrichr library HDSigDB Mouse 2021
Study: GSE3248
Set type: gene signatures collected for Huntington's disease research
Resource: https://www.hdinhd.org/

Genes (56):
Erp29, Homer3, Id2, Bdnf, Creg1, Inpp5a, Rasl11b, Itpr1, Atp2a2, Eomes, Rmdn3, Pde9a, Zdhhc14, Crhr1, Rgs8, Camk4, Patj, Kcna6, Ywhah, Ppp1r17, Cck, Btbd3, Snrk, Atl2, Hpcal1,
Ryr1, Grid2, Pdia6, Pcp2, Pdxdc1, Sptbn2, Doc2b, Plekho1, Nptx1, Prkcg, Nab2, Pcp4, Rflnb, Sema7a, Slc1a6, Nsg1, Fam107b, Cacna1g, Fgf7, Fam117a, Rnf19b, Ccdc28b, Calb1, Kctd12, Tmem119,
Col18a1, Cerk, Nr4a2, Igfbp5, Sycp1, Atp2a3
